GSE179002_0_v_6_caprin1_mouse
Mus musculus (genes given as human orthologs), Harmonizome dataset RummaGEO Gene Perturbation Signatures

rna seq wt 4h rep embryonic stem cells (escs) alpha amanitin time escs vs rna seq caprin1 ko clone 0h rep 1 embryonic stem cells (escs) alpha amanitin time caprin escs (RummaGEO, )

Study: GSE179002
Link: https://rummageo.com/term-search?q=GSE179002
Set type: gene perturbation
Association: gene-gene perturbation associations by differential expression of genes across RNA-seq samples from NCBI GEO
Measurement: gene expression by RNA-seq

Increased expression (87):
- ABCC1 (ATP binding cassette subfamily C member 1 (ABCC1 blood group))
- ADAR (adenosine deaminase RNA specific)
- AGA (aspartylglucosaminidase)
- B2M (beta-2-microglobulin)
- BANP (BTG3 associated nuclear protein)
- BCL3 (BCL3 transcription coactivator)
- BMPER (BMP binding endothelial regulator)
- BST2 (bone marrow stromal cell antigen 2)
- C19orf12 (chromosome 19 open reading frame 12)
- CBX6 (chromobox 6)
- CD38 (CD38 molecule)
- CDR2L (cerebellar degeneration related protein 2 like)
- CEMIP (cell migration inducing hyaluronidase 1)
- COL27A1 (collagen type XXVII alpha 1 chain)
- CSGALNACT1 (chondroitin sulfate N-acetylgalactosaminyltransferase 1)
- DAZL (deleted in azoospermia like)
- DNAJA3 (DnaJ heat shock protein family (Hsp40) member A3)
- DTX3L (deltex E3 ubiquitin ligase 3L)
- EIF2AK2 (eukaryotic translation initiation factor 2 alpha kinase 2)
- EMILIN1 (elastin microfibril interfacer 1)
- ESYT2 (extended synaptotagmin 2)
- FAM120A (family with sequence similarity 120 member A)
- FKBP14 (FKBP prolyl isomerase 14)
- FRRS1 (ferric chelate reductase 1)
- GHRL (ghrelin and obestatin prepropeptide)
- GIGYF2 (GRB10 interacting GYF protein 2)
- GPT2 (glutamic--pyruvic transaminase 2)
- GSN (gelsolin)
- IER3 (immediate early response 3)
- IGF2BP1 (insulin like growth factor 2 mRNA binding protein 1)
- IKBIP (IKBKB interacting protein)
- INSR (insulin receptor)
- IRF9 (interferon regulatory factor 9)
- ITCH (itchy E3 ubiquitin protein ligase)
- JAM2 (junctional adhesion molecule 2)
- KBTBD8 (kelch repeat and BTB domain containing 8)
- KRCC1 (lysine rich coiled-coil 1)
- LACTB2 (lactamase beta 2)
- LIFR (LIF receptor subunit alpha)
- MAPK9 (mitogen-activated protein kinase 9)
- METTL4 (methyltransferase 4, N6-adenosine)
- MICAL2 (microtubule associated monooxygenase, calponin and LIM domain containing 2)
- MKX (mohawk homeobox)
- MLH3 (mutL homolog 3)
- MSH6 (mutS homolog 6)
- MTRR (5-methyltetrahydrofolate-homocysteine methyltransferase reductase)
- NIBAN1 (niban apoptosis regulator 1)
- PARP14 (poly(ADP-ribose) polymerase family member 14)
- PARP9 (poly(ADP-ribose) polymerase family member 9)
- PNPT1 (polyribonucleotide nucleotidyltransferase 1)
- POMK (protein O-mannose kinase)
- PRKAR2A (protein kinase cAMP-dependent type II regulatory subunit alpha)
- RAB3A (RAB3A, member RAS oncogene family)
- RAB5B (RAB5B, member RAS oncogene family)
- RARG (retinoic acid receptor gamma)
- RIGI (RNA sensor RIG-I)
- RNF17 (ring finger protein 17)
- RTP4 (receptor transporter protein 4)
- S100PBP (S100P binding protein)
- SLC13A5 (solute carrier family 13 member 5)
- SLC25A40 (solute carrier family 25 member 40)
- SLC38A12 (solute carrier family 38 member 12)
- SLC41A1 (solute carrier family 41 member 1)
- SOCS3 (suppressor of cytokine signaling 3)
- SPP1 (secreted phosphoprotein 1)
- STAT1 (signal transducer and activator of transcription 1)
- STAT2 (signal transducer and activator of transcription 2)
- STAT6 (signal transducer and activator of transcription 6)
- TASOR (transcription activation suppressor)
- TBCK (TBC1 domain containing kinase)
- TBX3 (T-box transcription factor 3)
- THBD (thrombomodulin)
- TMEM45A (transmembrane protein 45A)
- TNFRSF1B (TNF receptor superfamily member 1B)
- TNK2 (tyrosine kinase non receptor 2)
- TOR3A (torsin family 3 member A)
- TOR4A (torsin family 4 member A)
- TRIB3 (tribbles pseudokinase 3)
- TSLIG2 (tRNA splicing ligase complex subunit 2)
- USP18 (ubiquitin specific peptidase 18)
- WFS1 (wolframin ER transmembrane glycoprotein)
- XPO1 (exportin 1)
- YPEL2 (yippee like 2)
- ZBTB4 (zinc finger and BTB domain containing 4)
- ZNF473 (zinc finger protein 473)
- ZNF638 (zinc finger protein 638)
- ZNF782 (zinc finger protein 782)

Decreased expression (177):
SRF, SLC5A5, MAFK, NR4A1, IL23A, IL24, RALY, JUNB, KDM6B, ZSWIM4, NFIL3, DUSP5, ZBTB21, NR4A3, SEMA6A, HSPA2, MAFF, BMP4, MAGEL2, ENC1, SAMTOR, DUSP8, ATF4, MIDEAS, ARC,
OTUD1, DUSP16, CADM4, APCDD1, PCDH17, BAIAP2, RHBDF1, CSNK1D, FOSL2, DDX5, UBALD1, KCNA1, RAB11B, ZBTB2, CCKBR, PRDM4, SHB, PPP1R13L, FOS, ORAI1, CDK12, CALCR, QRICH1, SLC30A1, RMP64,
EPN3, CIRBP, CHKA, ZC3H11A, AJUBA, AREG, EGR3, TRO, DGKE, DYRK1A, KMT5B, FOSB, NNAT, EPC2, BICDL1, DYRK1B, KLF6, MSX2, CCDC184, TLE4, WSB1, ASXL1, LORICRIN, ZBTB42, RDH10,
UBTD2, SOX9, EGR1, CCNL1, USP22, SUV39H1, RRAD, PHLPP2, KRT19, BMP3, GCH1, BCAR1, KLF10, PFKFB3, NKX6-1, KRT18, TBC1D9, NPFFR1, STIL, XYLT1, FOXG1, IGF2, FOXD1, ATF3, TUFT1,
PHLDA1, TGIF1, CLDN4, IL6R, POU3F1, SGK1, EPC1, H3-3B, STK40, BMP2K, CYTH2, PHLDA2, ARL4A, GLIS1, CSRNP1, PDP1, SLC39A2, DUSP10, RNF149, PLPPR4, UBE2QL1, ZSCAN25, CREB3, TRIM2, CXorf58,
SLC40A1, AHR, CPSF7, ING3, HS6ST1, E2F7, MAPKAPK2, SGMS2, DAAM1, ZNF821, SFRP1, TPBG, LRATD1, UTP18, CDKN1C, DUSP2, NAB2, BRD2, ZFAND5, NECTIN3, MAML1, WNT6, SLITRK2, TRIB1, ADGRL2,
CALB1, HEMK2, RGS2, E2F8, SERTAD1, ESX1, SF1, ZFTA, TATDN2, HIVEP3, YPEL5, KCNK3, KLKB1, RBPMS, MOB3A, PDGFB, NPPB, IRF2BP2, PTPN21, PLAUR, BEX3, NCKAP1, PHKG1, RELL1, FAM168B,
ZNF335, PIK3CB
